Gene list: Fasudil 3547 mouse GSE25829 sample 3277
Species: Mus musculus
Database: Enrichr library Drug Perturbations from GEO
Study: GSE25829
Set type: genes differentially expressed after treatment with a drug or compound
Resource: http://www.ncbi.nlm.nih.gov/geo/

Up-regulated or higher (221):
3110009E18Rik, Aaas, Abhd2, Abtb3, Acp6, Add3, Adh7, Adm, Adora1, Agap1, Aldh1a7, Aldh3a1, Ang, Angptl2, Aprt, Arhgdig, Arrdc4, Ass1, Atic, Atp13a4, Banf1, Bax, BC100451, Bcl2l1, Bdnf,
Bmp4, Bsg, C1qbp, Cat, Cbr3, Ccl5, Ccl9, Cd14, Cd44, Cdkn1a, Cdsn, Chodl, Chst2, Ciart, Cited1, Ckmt1, Cldn11, Clec4d, Clmb, Col4a4, Commd3, Cp, Cpne8, Crygs, Ctnnbip1,
Cxcl12, Cxcr4, Cyb5a, Cyp1b1, Dapk1, Diras2, Dpm3, Dpysl3, Dusp4, Dyrk3, Eif2ak1, Eif4ebp1, Emc8, Enc1, Ephb1, Esd, Esm1, Etv4, F13a1, Fabp5, Fam180a, Fbxo32, Fcgr2b, Fgfr1, Flot1,
Flrt3, Fscn2, Fst, G6pdx, Gad1, Gadd45a, Gap43, Gas6, Gas7, Gclm, Gdf15, Glrx5, Gsta1, Gsta2, Gsto1, Gtse1, H13, H2ac6, H2ac8, H2aj, H2bc18, H2bc8, H4c18, H4c8, Heg1,
Hmga1, Hmox1, Hprt1, Htr2b, Ier3, Ift20, Igf1, Igfbp3, Il19, Kazn, Mpp1, Kirrel1, Klf6, Laptm5, Lcn2, Lpl, Lrch1, Lrrc28, Lsm7, Lypd1, Lyz1, Lyz2, Mapkapk3, Mapt, Mcts1,
Mdm2, Mgst1, Mgst2, Mmp12, Mmp3, Mrps6, Ms4a7, Mvp, Ndrg1, Ndufa5, Nek6, Nit2, Npvf, Npy, Nrg1, Nrxn2, Nucks1, Nudt4, Nutf2, Ogfrl1, Olfm1, Omt2b, P2ry1, Pa2g4, Pcdhgc3,
Pdgfa, Pdrg1, Phlda1, Phlda3, Pithd1, Plod2, Psrc1, Ptk7, Ptp4a3, Rasl11a, Rep15, Rnase1, Rnu6, Rpl36al, Rprm, Rps27l, S100a10, Sac3d1, Samd5, Sars1, Sel1l3, Setd6, Setd7, Shroom3, Siva1,
Slc13a4, Slc19a2, Slc1a2, Slc35f3, Slc39a10, Slc3a2, Slc40a1, Slc6a6, Slc6a8, Slc7a11, Slc7a5, Snrpd1, Snrpd3, Sorbs1, Sorbs2, St6galnac5, Stk11, Stmn2, Sucnr1, Svop, Taldo1, Tardbp, Tgfb2, Timp4, Tmed10,
Tmem43, Tmem44, Tnfrsf10b, Tnfrsf21, Top3b, Trappc6a, Trim11, Trp53, Trp53inp1, Tsc22d1, Uba5, Ube2n, Ugt1a10, Ugt1a6a, Vat1, Wdfy1, Whrn, Zcchc7, Zfp365, Zmat3, Zrsr2

Down-regulated or lower (379):
Cdca8, Rufy3, Plk1, Arhgap29, Aurka, Cenpa, Fstl1, Slc38a10, Selenop, Efemp2, Scg2, Gamt, Acta2, Iqgap2, Trim30a, Lcat, Smarca1, Rrm2, Pts, Shisa4, Rln1, Rad54b, Hspa2, Ska3, Bcan,
Parp3, Mcm10, Cfap52, Rbl1, Nudt18, Capsl, Mnmip1, Tpm2, Atat1, Leng9, Col16a1, Nsg2, Sema3b, Hmgb2, Prc1, Rasl2-9, Fam221a, Il18, Sulf1, Sv2a, Nupr1, Phgdh, Sgms1, Fignl1, Ets2,
Folr1, Cdc20, Fadd, Ifi27l2a, Tekt1, Timp1, Ccne2, Xlr4a, Tpx2, Mcm4, Pbp2, Phkg1, Gba1, Tmem150a, Rin1, Nusap1, Lix1, Cimap3, Eeig1, Spsb4, Samd14, Dennd3, Spag6, Tmem254, Rdh5,
Hdc, Ncan, Mcm7, Bbs9, Ccnb1, As3mt, Uhrf1, Kif2c, Qpct, Chst1, Csf1, Tagln, Thy1, Dlgap5, Lgi3, Cdca2, Mad2l1, Iqce, Mcm2, C3, Tpm1, Chst3, Grhpr, Fhit, Sat2,
Ncam1, Rgs6, Coxfa4l3, Kif22, Slc39a12, Tmem253, Pold1, Prepl, Plp1, Nsdhl, Gria1, Rec8, Slc15a2, Adamtsl4, Nup210, Rfc5, Acad12, Irgm2, Ptprs, Fabp3, H2ac15, Plekhb1, Sult1a1, Lynx1, Clspn,
Il13ra1, Cenpn, Tedc1, Coq8b, Gprasp1, Tlcd1, Srsf2, Gusb, Tnfrsf12a, Egr1, Bok, Slc16a4, Cyp4f14, Zhx3, Wdr6, Mdh1b, Jmjd8, Actb, Dlk1, Tlr2, Cmpk2, Nabp1, Mns1, Wbp1, Plin4,
Mcm6, Cd99l2, Dnaaf3, Axl, Chaf1a, Rsad2, Actg1, Bdh2, Gpr137, Nsmf, Cnn2, Lbr, Gpr34, Castor1, Nrm, Lgals1, Apobec1, Anxa3, Drc3, Kif23, Tceal3, Sfxn5, Ptges3l, Mmd2, Fbxo16,
Tmem117, Mcm3, Sema4b, Fam167a, Socs2, Mcm5, Pgm2, Msrb2, Tcaf2, Aif1, Glb1, Vit, Traf1, Slc25a18, Mmp14, Myl6, Aard, Kbtbd6, Uaca, Uba7, Diaph3, Luzp2, Serpinf1, Pbxip1, Zcchc12,
Gal3st1, Csrnp1, Abitram, Slamf9, E2f1, Entpd4, Arhgap23, Chac1, Oasl2, Cep55, Plod3, Morn5, Slc25a10, Primpol, Scarf2, Soat1, Casp8, Srf, Insig1, Slc6a15, Calhm5, Tyms-ps, Cfap20dc, Rnft2, Dera,
Samd9l, Brip1, Cenph, Cfap299, Nek5, Kdm6b, H2ax, Rad54l, Kcnb1, Hmgn2, Fkbp14, Zfp185, Enkur, Tk1, Tmem198b, Bace1, Cstf2, Pclaf, Sntg2, Smoc1, Asah2, Chrd, Hap1, Top2a, Slc35a2,
Nod1, Cavin3, Maged2, Mrpl17, Wfdc1, Mmp17, Cib2, Rflna, Nsun4, Hjurp, Lrrc23, Lbp, Myl4, Lmod1, Ednra, Dnali1, Armh4, Pam, Ntn3, P2ry13, Sema3f, Skil, Slc7a4, Tspyl3, Rbmx,
Vstm4, Hspb6, Fam117a, Fam111a, HIST1H2AP, Csrp2, Slc39a11, Olfml3, Bgn, Pbk, Mycbpap, Kcnab2, Akap14, Pxylp1, Birc5, Adgra1, Agrn, Cfap69, H2ac10, Igsf9, Dnajb13, Htra1, Rbm4b, Egr2, Tm7sf2,
Slc2a4, Hbegf, Btbd6, Lratd1, Txnip, Gpx7, Mipep, Col26a1, Esco2, Rarres2, Eva1b, Cx3cl1, Pstpip1, Gper1, Itih3, Bmal1, Cfap263, Tpgs2, Dusp28, Tlcd5, Hdhd3, Rsph1, Apobr, Slc6a17, Usp18,
H2ac7, Fam216b, Pdgfrl, Kndc1, Scara3, Aldh3b1, Gstt1, Hacd4, Itpr1, Ripply1, Chaf1b, Daw1, Ctf1, Dnmt1, Nat14, Prcp, H2ac22, Elmo3, Rab3d, St6galnac2, Dpp8, Lox, Anln, Smim48, Adam9,
Cdt1, Rtl6, Pcolce, Uap1l1, Plpp5, Cdca3, Tceal5, Chrnb1, Itgb4, Slc2a6, Plekha4, Tubb6, Plaat1, Rpl22l1, B4galt3, Dynlrb2, Rab27a, Tceal6, Fam131a, Tgm2, Ncaph, Cd276, Adra2a, Gstt3, Mansc1,
Garnl3, Tmem42, Myh10, Cd82
